Organism: Homo sapiens
Source: Enrichr library LINCS L1000 Chem Pert Consensus Sigs
Set type: genes differentially expressed after treatment with a drug or compound
Resource: https://maayanlab.cloud/sigcom-lincs/#/Download

Up-regulated or higher (247):
ABHD6, ACAA2, ACKR3, ADD3, ADM, AHNAK, AK4, AK5, AKR7A2, AKR7A3, ALDH6A1, ALDOA, ALDOC, ALG13, ANG, ANGPT1, ANXA3, ANXA6, ASPA, ASS1, ATF3, ATP8B4, AUTS2, AZGP1, BMP2,
BNIP3, BNIP3L, BPHL, BSG, BST2, BTK, CA2, CA9, CCDC85B, CCL20, CCNB2, CCND2, CD36, CFD, CFDP1, CFH, CHIC2, CLDN7, COL9A2, COX5B, CRYAB, CSAD, CSRP2, CXCL12, CXCL14,
CXCL2, CXCL3, CXCL8, DAAM1, DACT1, DDIT4, DDT, DIAPH2, DPM3, DUT, EFNA1, EFNB2, EGLN3, EGR1, EGR2, EGR3, EIF2S3, ENO2, ERAP2, ERLIN2, ERO1A, F12, F3, FABP4, FABP7,
FAM13A, FAM162A, FBXL12, FGF1, FGF13, FKBP14, G0S2, GATAD1, GATM, GBP2, GNAI1, GOLGA8A, GPI, GPR137B, GPRC5B, GPX3, GUK1, HBB, HBD, HILPDA, HK2, HLA-DQA1, HPRT1, IARS2, IFITM3,
IFRD2, IGFBP3, IGFBP5, IKBKE, IL6, INAVA, INSIG2, ISL1, ITGB1BP1, JADE2, JUNB, KDELR3, KDM3A, KLF11, LGALS3, LIN28A, LOX, LOXL2, LPL, LRRN3, LSM7, MAF, MAFF, MCM4, MDK,
MEIS1, MRS2, MSLN, MST1, MUC5AC, MXI1, MXRA8, NAB1, NDFIP1, NDRG1, NELL2, NES, NID2, NMU, NOL3, NPTX1, NRN1, NTRK2, OPTN, ORAI3, OXR1, OXTR, P4HA1, PAN2, PCBP4,
PCDH9, PCNA, PDGFC, PDIA3, PDK1, PDZD2, PEBP1, PEX11A, PFKFB3, PFKL, PFKP, PGAM1, PGK1, PHYH, PIK3C2B, PIP, PIP5K1B, PKM, PLAT, PLIN1, PLOD2, PNMA2, POLI, PRDX2, PRDX4,
PRKDC, PTX3, PXDN, RARRES1, RBL2, RBP4, RGS4, RHOBTB3, RNASE3, RORA, RPL36, RRAGD, S100P, SCD5, SCNN1A, SDC2, SDC4, SELENOP, SERPINI1, SH3YL1, SIRT3, SLC16A1, SLC25A24, SLC25A37, SLC2A1,
SLC2A3, SLC35A5, SLC4A1, SLC4A4, SLC67A1, SMC1A, SNCA, SORD, SORT1, SPAG4, SPARC, SPINK2, SPINK4, SPINT1, SPRY1, SPRY2, SST, ST6GALNAC2, SUCLG2, TAL1, TBX2, TCN1, TF, TFF1, TGIF1,
TMEM260, TMEM45A, TMEM63A, TNFRSF10B, TNFSF4, TNIP1, TPBG, TREM1, TUBB2A, TUBB2B, TXNIP, TYMS, TYRO3, VEGFA, VLDLR, WASHC4, WFDC1, WSB1, XAF1, ZFP36L1, ZMAT3, ZNF274

Down-regulated or lower (250):
DIMT1, RUNX3, MMP7, UCHL1, FGG, PRAME, HLA-DOB, PLA1A, ASF1A, XCL1, TIMM17A, PIGB, MYBPC1, AXL, SFTPD, CPB2, RAB32, HLA-DPA1, CYP4B1, EDN3, HEATR1, CTSW, NKG7, CCNF, CREB1,
LEF1, HMOX1, IPO13, IGFBP4, ARMCX6, DNAJC12, TPSAB1, PLEKHO1, RNF34, CSTA, PLXNC1, GZMB, SOAT1, AKR1C3, NIP7, RPS4Y1, LDOC1, MS4A6A, SQLE, PPP1R13B, KRT6A, OXA1L, ALDH3A1, KLRF1, ST3GAL1,
KRT13, SLC25A46, EPS8, SUSD4, MEIS2, TSPAN7, CDH13, PTDSS1, IL13RA2, TSC22D1, CD93, TCIM, LRIG1, FKBP5, HLA-DMB, SPON1, MID1, PLA2G1B, LMCD1, CD7, DHRS2, PFN2, GEM, RWDD1, SLC34A2,
MAGEA4, HLA-DQB1, CPA3, ZMPSTE24, TSPYL5, RFTN1, PLS1, ZNF304, KDM5D, MYL2, S100A2, PLCG2, RRS1, KLRK1, CCDC86, MOXD1, PLAC8, SLC38A1, FBLN1, SQSTM1, SFTPC, LPAR6, MPZL2, PNOC, GALNT14,
PSMB8, ZNF586, ALDH1A1, CYCS, LRRFIP1, SHB, LSR, KRT5, BRMS1, DMBT1, UBAP2L, CDK2AP1, SLC26A2, NFATC3, PAEP, CXCL13, GCLM, ENAH, BAG2, CCT2, SLC22A3, TBC1D8, JCAD, MLLT11, CXCL9,
SPAG1, CACNA2D2, CLPX, SFN, CHI3L1, GZMH, SULF1, RAD51C, LAMP3, PRKD1, ANKRD10, PACSIN3, ZCCHC2, PNKP, LGALS2, NNMT, PRKCH, SH3TC1, CHGA, ABCC5, USP13, CD40, CCNC, ACAT2, P2RX5,
AQP1, CKAP2, ARNT2, CCNB1, SFRP4, LAP3, CORO1A, CREM, POPDC3, WFDC2, TGM2, ZEB1, MICALL1, NEDD9, NXN, HMGCS1, TXNDC9, ABCC4, HSPB8, AKR1C2, CP, CYP24A1, SERPINB9, LHFPL2, PBK,
FASN, PEG10, CD8A, FAM120A, MFAP2, CCL19, KCNN3, NPTX2, TKTL1, HP, CPB1, CUX1, YTHDC2, C3, SLC3A1, TEX10, KCTD12, CIAPIN1, DOCK4, EMX2, QPCT, GPX7, CLDN10, FCER1G, NFIB,
C4BPA, RFX5, IDO1, NAPA, TPSB2, MALL, GPRC5A, PTPN13, CLU, PTGIS, GPER1, SCGB2A1, FXYD2, MRPS2, HSPH1, DEPTOR, TRIB3, CCR2, ESR1, CLGN, DES, CD48, CADM1, KRT14, CTPS1,
LGR5, HOXD3, ST6GAL1, SOX17, AMDHD2, NECTIN3, ID2, SRGN, MANSC1, TXNRD1, GNLY, SRC, SERPINE2, GLA, SLC38A6, EIF1AY, IRAK1, CEACAM1, AMIGO2, RCBTB2, MTCL1, PIR, BRD4, TPD52, KCNJ15

Gene list: Deferasirox
